Set: CPC007 HA1E 24H-4-(3,4-dimethoxyphenyl)pyridine hydrobromide wg-7-10.0
Species: Homo sapiens
Database: Enrichr library LINCS L1000 Chem Pert
Set type: genes differentially expressed after treatment with a drug or compound
Resource: https://clue.io/

Up-regulated or higher (44):
ABCD3, ACOT9, ANAPC5, ANGEL2, ARG2, ATP2B2, ATP6V0A1, CDC42, CDV3, CMAS, COQ6, CTDP1, CTNNA1, CUL9, DNAJC9, EXT1, FCGR2C, GPATCH8, IPO9, ITGA2B, ITSN1, KBTBD11, KCND3, KLRC3, LHCGR,
MAGI1, MPP3, NR0B1, NR0B2, NR3C1, NR4A3, NT5C, OGT, PPIA, PSMD4, SMYD3, SNAP25, SNTB2, TPI1, TRAM2, ZKSCAN5, ZNF787, ZNHIT3, ZSCAN12

Down-regulated or lower (34):
TMEM230 TBC1D31 BNC2 ERG28 EPHA3 ATN1 ATXN7L1 CUL4B TMEM109 DRAM1 BMP15 ARID4B ADCY9 ATP5MG ZWILCH ITGA6 AGL CRB1 DR1 IL17RC ADAMTS8 ARPC2 CLDN7 ASPH CLPTM1
LDLRAP1 BEX4 POLD4 NOLC1 SGF29 CAPZA2 AQP1 FAM234B ADAMTS7
